# Dual Med12 Prc1-Dependent Ncrna-Mediated GSE73352 6

Organism: Mus musculus
Source: Enrichr library RNAseq Automatic GEO Signatures Mouse
Set type: genes differentially expressed between conditions of a GEO RNA-seq study

Up-regulated or higher (250):
1700024J04Rik, 4930447C04Rik, 5730455P16Rik, 9330151L19Rik, AC163611.1, Adgrd1, Ak5, Akr1e1, Aldh1l2, Alyreffm8, Amd2, Ap3b2, Ap3s1-ps1, Apip, Apobec1, Arhgef6, Atf3, Atf6, Atp5mf, Atp6-ps, BC085271, BC107364, Btn1a1, Calca, Cdh18,
Cdk15, Cdo1, Cdyl2, Cfap161, Chac1, Chchd7, Chst7, Chuk, Clrn1, Coa8, Cpeb1, Csnk2a1-ps3, Cth, Ctss, Cybrd1, Cyp2c23, Ddx19b, Ddx4, Dgkb, Dleu7, Dnai4, Doc2b, Dpm1, Drc8, Dtx4,
Dus4l, Dusp9, Dynlt2a2, Eddm13, Enpp3, Entrep2, Eva1c, Fam13c, Fgf21, Fgl2, Flywch2, Fut1, G6pc2, Garin5a, Garin5b, Gbp2, Gjb2, GM10038, Gm10075, Gm10171, Gm10175, Gm10290, Gm10401, Gm11225, GM11236,
Gm11407, Gm11512, Gm11604, Gm11824, Gm12174, Gm12250, Gm12254, Gm12537, Gm13142, Gm13340, Gm13408, Gm13414, Gm13680, Gm13690, Gm13750, Gm14586, Gm14659, Gm14912, Gm15501, Gm15899, Gm16464, Gm17709, Gm20474, Gm20547, Gm20661,
GM21958, Gm21983, Gm2223, GM28038, Gm28661, Gm29257, Gm29718, Gm3470, Gm35106, Gm3534, Gm38356, Gm4332, Gm5445, Gm5446, Gm5786, Gm5879, Gm6139, Gm6467, Gm6485, Gm7206, Gm7251, Gm7299, Gm7335, Gm7384, Gm7589,
Gm8425, Gm8520, Gm8806, Gm9385, Gm9794, Gpt2, Gstz1, Gys1, H1f5, H2bc21, Hax1, Hdgfl3, Hhip, Hmgn5, Hnf1a, Hoga1, Hs6st2, Hsf5, Hspb6, Iho1, Ikzf3, Izumo1, Josd1-ps, Jph2, Kcnt2,
Klhl29, Krcc1, Lctl, Ly6g5c, Mael, Majin, Marchf5, Mcoln3, Meiob, Mocs2, Mok, Mpc1-ps, Nckap1l, Nmnat2, Nmnat3, Nt5dc1, Nupr1, Nxpe4, Obox4-ps12, Obox4-ps13, Ooep, Otub2, Pck2, Pcsk9, Pdcl2,
Pde6a, Pdzrn3, Phf10, Phyhd1, Pigh, Pitpnb, Pitx2, Pla2g5, Pnisr, Pramel3b, Prss41, Prss44, Pygo1, Rd3, Rgs22, Rnf170, RP23-108H19.3, RP23-238J3.1, Rpl13-ps6, Rpl15-ps2, Rpl15-ps3, Rpl17-ps5, Rpl17-ps8, Rpl19-ps11, Rpl30-ps10,
Rpl36a-ps1, Rpl5-ps2, Rpl9-ps4, Rps13-ps4, Rps18-ps6, Rps2-ps5, Rps24-ps3, Rps6-ps4, Rps8-ps5, Rpsa-ps12, Rpsa-ps9, Septin4, Serinc4, Serpina3i, Serpinf1, Shmt2, Slc25a40, Slc45a1, Slc6a21, Slc7a11, Snx32, Spata24, Spc25, Ssx2ip, Stard5,
Steap1, Stra8, Taf7l, Tal1, Taok3, Tcam1, Tdrkh, Tm9sf5, Trappc6a, Trib3, Trim67, Trpm3, Tsc22d3, Ttll6, Ubap1l, Unc13c, Vamp2, Vcp-rs, Wars1, Xntrpc, Zc3hav1, Zcwpw1, Zfc3h1, Zfp385b, Zfp867

Down-regulated or lower (250):
Pou2f3, Col4a1, Slc35c1, mt-Atp8, Ifitm3, Nxf7, Ankrd33b, Chrm3, L3mbtl3, Stra6, Hoxa10, Card6, Adora1, Kcns3, Agmo, Sox17, Dmac2, Tmc6, Dlgap2, Gm11870, RP23-74O12.8, Myrf, Bnc2, Arhgef26, Otx2,
Alyreffm17, Arid5b, Gm5855, Cyp2s1, Map2k1, Glipr1, Pttg1, Apol7b, Tbc1d24, Rpl10l, B3gnt8, Gm5576, Ngfr, Slc61a1, Slamf1, Dpp7, Gm14648, AA986860, Dnah7c, Oaz1-ps, Cox6c2, Pth1r, Mnt, Gm3617, Basp1,
Gm8956, Slc6a8, Cpb2, Serpina3m, P3h2, GM21860, Slco2a1, Unc13d, Gm5292, Nostrin, Rps25-ps1, Gm14681, Lama1, Plcxd1, Akap12, Gm11800, Rep15, Cyp4f14, Elf3, Slc17a9, Dcdc2c, Gm6611, Gm8420, Gm13835, Col4a2,
Ccn1, Gpat3, Vnn1, Gm8038, Gm10036, Sp140l2, Lef1, Gm13292, Bmper, Nynrin, Akr1b8, Vim, Nav1, Gm12901, Hs3st1, Naip6, Tcf23, Sema7a, Gm5989, Alkbh5, Gm21769, Cdc5lrt9, Usf1, Kcnf1, Nebl,
Zfas1, Fthl17d, Cacna1s, Sema4b, Gm4575, Tbx3, Alyreffm16, Sox3, Igf1, Gm13034, Slc16a3, Usp17lc, Ube2l6, Esam, Ckap4, Rpl30-ps9, Hexim1, Cd247, Pdgfra, Adrm1b, Alyreffm14, Il17d, Zic2, Oat, Rab3c,
Gm13239, Bhlhe22, Niban2, Sp140, Parvb, Srgn, Gm8209, Egr1, Ahnak, Smim20, Dram1, Mapre2, Foxq1, Kcnh8, Ccr9, Tcf15, GM21293, Pramel3c, Gm7882, GM21738, Tcstv2b, Sox7, Ppp1r14c, Gm17383, Wdr45,
Ceacam20, Gata6, Shisal2b, Gm14130, Uspl1, Slc34a2, Foxa2, Tnfrsf22, Spn, Timd2, Efnb2, Hrh2, Hs6st1, Gm8674, Limch1, Zfp36l1, Bcl2l10, Gdpgp1, Fgf17, Tmem72, Rpl5-ps1, Htra1, Nectin1, Rbm8a2, Gm12712,
Lpar1, Xaf1, Rab33a, Rnf145, Gm45062, Gm12728, Rab38, Tpbgl, Tmc5, Mgll, Fos, Ly6a, Mplkipl1, Armcx1, Sult2a8, Eno1, Gje1, Pakap, Hvcn1, Gm21992, Aqp8, Abcb5, Dab2, Gm7336, Shroom1,
H2-Eb1, Tdpoz3, Gm14473, Gm5575, Cdh4, Kirrel1, Sparc, Alyreffm13, Ier2, Meis2, Slc25a48, Habp2, Cldn5, Klb, Layn, Mtcl3, Zfp408, Diras2, Hpse, Zfp977, Tes, Trim8, Gm28539, Bcl11a, Gm7357,
Ankrd37, Slc2a3, Cd160, Alyreffm15, Cdh5, Gm14165, Aldoa, Pramel7, Tmppe, Gm6210, Gm9121, Icosl, Lrrk1, Clic5, Zfp1003, Slc2a1, Mep1b, Ndufa12-ps, Gm29216, H2-T23, Rgs7bp, Slc13a5, Gm4366, Gm16332, Gm21748

Study: GSE73352
